Gene set: BRD-K89194506
Species: Homo sapiens
Database: Harmonizome dataset LINCS L1000 CMAP Chemical Perturbation Consensus Signatures
Set type: small molecule perturbation
Association: gene-small molecule associations by differential expression of gene following small molecule perturbation
Measurement: gene expression by L1000 assay

Increased expression (4):
NUP85 ZNF350 EIF1AY RPS4Y1

Decreased expression (7):
SIRT3, CASP2, DCUN1D4, XIC, IDE, SMC1A, SIPA1L1
